# 614_7033_4267

Organism: Homo sapiens
Source: Harmonizome dataset LINCS L1000 CMAP Chemical Perturbation Consensus Signatures
Set type: small molecule perturbation
Association: gene-small molecule associations by differential expression of gene following small molecule perturbation
Measurement: gene expression by L1000 assay

Increased expression (4):
CDC25B, CIAO3, FRS2, RPS5
